Mouse liver 5 months vs 24 months GSE25325 aging:290
Mus musculus, Enrichr library Aging Perturbations from GEO

Study: GSE25325
Set type: genes differentially expressed between older and younger samples
Resource: http://www.ncbi.nlm.nih.gov/geo/

Up-regulated or higher (311):
Acadm, Acly, Acot13, Adh1, Adh4, Adipor1, Ahsg, Akr1c12, Aldh1a1, Aldh1a7, Aldob, Amy1, Amy2a5, Ang, Apoa1, Apoa4, Apoc4, Apoh, Arln, Asgr1, Atp5mg, Atp6v0e, Atp6v1e1, Atraid, Azgp1,
B2m, BC048546, Bgn, Blvrb, Bnip3l, Btf3, C1qb, C1qc, Ccl9, Ccn2, Cd164, Cd1d1, Cd59a, Cd74, Cdo1, Ces1c, Cetn3, Cfb, Cfi, Cfp, Cggbp1, Chchd1, Chordc1, Cidea, Cldn12,
Clec2d, Cops9, Cox19, Cox6b1, Cox6c, Cox7a2l, Coxfa4, Cst3, Cstb, Ctsb, Ctsc, Ctsh, Ctsz, Cxcl13, Cxcl9, Cyb5a, Cyba, Cyp2c37, Cyp2c67, Cyp2c70, Cyp3a25, Cyp4a14, Cyp7a1, Dazap2, Dbi,
Dcn, Degs1, Dhrs1, Crp, Dnajb1, Dynlt3, Ebp, Eef1a1, Eef1b2, Eef1g, Ei24, Eif4a2, Elovl5, Elovl6, Evi5, F9, Fads1, Fam25a, Fcer1g, Fcgr4, Fcna, Fdps, Fga, Fgl1, Fth1,
G0s2, Gabarap, Gchfr, Glrx, Gm10029, Gm12816, Gm2a, Gm6548, Gm6988, Gpx1, Gpx4, Gsta3, Gstm2, Gstt1, Gstz1, H2-Aa, H2-Ab1, H2-Eb1, H3f3b, Haao, Hacd3, Hamp2, Hba-a1, Hbb-bs, Hbb-bt,
Hint1, Hmgcl, Hp, Hpx, Hsd11b1, Hsp90b1, Hspd1, Hspe1, Idh1, Ifi27, Ifi27l2a, Ifitm3, Igtp, Immp2l, Irgm2, Itih4, Itm2b, Iyd, Khk, Lamp2, Lamtor4, Laptm4a, Lcn2, Ldha, Lgals1,
Lgals3, Ly6e, Lyz1, Lyz2, Man2a1, Mat1a, Mbl1, Mbl2, Mbnl2, Mcts1, Mgst1, Mocs2, Mrc1, Mrpl12, Mrpl33, Mrpl50, Mrps33, Msmo1, mt-Co2, mt-Cytb, Mt1, Psap, Mug2, Mup3, Mup6,
Myl6, Naca, Nadk, Ndrg2, Ndufa1, Ndufa2, Ndufa3, Ndufa6, Ndufa7, Ndufs4, Nedd8, Noct, Npm1, Nrn1, Nxt2, Orm1, Orm2, Osbpl9, Pcbp2, Pemt, Pfdn5, Phf5a, Plac8, Plekhb1, Pnpla7,
Pon1, Ppia, Psenen, Psma2, Psma4, Psmb6, Psmb7, Raet1b, Rap1b, Rarres2, Rdh7, Rdh9, Rida, Rnase4, Rpl10a, Rpl12, Rpl23, Rpl24, Rpl26, Rpl27, Rpl31, Rpl32, Rpl34, Rpl35, Rpl36a,
Rpl37, Rpl38, Rpl39, Rpl41, Rpl9, Rplp1, Rplp2, Rps11, Rps12, Rps12-ps24, Rps13, Rps14, Rps16, Rps19, Rps21, Rps24, Rps25, Rps27l, Rps29, Rps3, Rps3a1, Rps4x, Rps5, Rps6, Rps7,
Rps8, Rps9, S100a1, Saa1, Saa3, Sar1b, Scd1, Sec61g, Sem1, Serpina10, Serpina12, Serpina1b, Serpina1c, Serpina1d, Serpina1e, Serpina3m, Serpina6, Serpind1, Serping1, Sgpp1, Mup1, Slc25a47, Slc40a1, Slco1b2, Acat2,
Sod1, Spcs1, Spp2, Sptssa, Srr, Stbd1, Sult1a1, Sult2a8, Sumo2, Supt4b, Tbca, Thoc7, Timm8a1, Timm8b, Tmbim4, Tmem176b, Tmem256, Tmem38b, Tmsb4x, Tspan12, Ttpa, Ttr, Tuba1b, Ubb, Ubb-ps,
Uba52, Ubl5, Ufc1, Ugt2b36, Uqcr11, Uqcrh, Vamp8, Vsig4, Wfdc17, Wfdc21, Zfp36l1

Down-regulated or lower (289):
H2ac10, Aldh1l1, Ephx2, Hgd, Srd5a1, Sod2, Cyp2d26, Retsat, Imp3, Tmem259, Stard10, Ndfip1, H1f2, Angptl4, Tmbim6, Slc38a3, Tpm2, Tnnt3, Fcgrt, Bhmt2, Eif1, Pdap1, Eno1, Wbp2, Cyp4f13,
Acaa1b, Sdc4, Slc35b1, Cyp2d10, Cyc1, Lypla2, Apom, Mocs1, Cyp4a12b, Slc46a3, Fbp1, Pbld2, Ces3b, H2ac13, Grina, Hspa8, Mup21, Krtcap2, Surf4, Rn18s, Apoa2, Dmbt1, H2bc4, Acaa1a, Etnppl,
Cdhr5, Mup4, Cox5b, Inhca, Hadhb, Klf9, Apoc3, Ccs, Rnpepl1, Acadvl, Fabp3, Edf1, Cyb5r3, Ambp, Eif4ebp3, Cat, Plpp3, Alad, Ugt1a10, Ephx1, Tcap, mt-Nd4, Cps1, Slc22a1, Dbp,
Glyat, Gadd45g, Ndufab1, Bscl2, Ndufv1, Ugt1a6b, Lims2, Hsd3b5, Cox6a2, Slc27a5, Atp5f1c, Cox8b, Suclg1, Apoc1, Sfxn1, Trap1, Itih3, Prodh, Cdk5rap3, Cox4i1, Syvn1, Rarres1, Cox5a, C8b, Erdr1x,
Alas1, Fkbp11, Apoe, Dusp1, Mrps24, Rbp4, Tufm, Park7, H2bc9, Srm, Gulo, Cyp27a1, C9, Ttc36, Hal, Apob, Eif4ebp2, H2ac19, G6pc1, C6, Lamp1, Os9, Rpl3l, Ftcd, Apof,
Slc6a12, Dgat2, Rabac1, Cyp2d9, Herpud1, Urah, Tle5, Atp5f1d, Ugt3a2, Chchd10, Acta1, Pvalb, P4hb, Iscu, Lrp10, H2bc7, F12, H2-Q10, Atp5f1b, Fetub, Ass1, Keg1, Gstp1, Rps2, Zyx,
Pgm2, Nat8f1, Taf10, Hibadh, Cyp1a2, Sif1, Bhmt, Ppp1r3c, Egfr, Cox6a1, Cyp7b1, Gapdh, Pgp, Cyp2f2, Hmgcs2, Mfsd2a, Mif, Fpgs, Pnpla2, C3, Igfals, Pcbp1, Col18a1, Eif4g1, Ppa1,
Hsd17b4, Lcat, Slc27a2, Serpinf1, Atp1a1, Nherf1, Proc, Gpt, Hspb6, Cyb5b, Gm4956, Slc25a5, Hsd17b2, Got2, Plg, Gamt, Mb, Mup5, Alb, Comt, Agpat2, Pygl, Inmt, Vtn, Fgg,
Cyp2d22, Selenbp2, Acsl1, Serpina4-ps1, Cebpb, Vcp, Mrps34, Cyp4f14, Nudt7, Igfbp2, Uox, Ndufa13, Serpina3n, Myl2, Tnnc2, Mylpf, Hpd, Cyp4v3, Hes6, Hgfac, Tmem205, Tcea3, BC048644, Glrx5, Cyp4a12a,
Gpt2, Thrsp, Dcxr, Hamp, Aacs, Asl, Tmem238, Ptms, Serpina1a, Cyp2a5, Tst, Uqcrc1, Atp2a1, Ckmt2, Reep6, Gls2, Slc6a13, Cyp2c23, Lonp2, Myl1, Prodh2, Ca3, Grhpr, Bckdha, Cyp8b1,
Gnmt, Errfi1, Eef2, Cyp3a11, Abcd3, Rpn2, Pim3, Rangap1, Igfbp4, Eif3g, Tfr2, Abcb4, Taldo1, Ckm, H2bc11, Itih1, Ugt1a1, Sds, Nfix, Txndc5, Kyat1, Eci1, Aox3, Ces3a, Trf,
Ndufs7, Mup2, Hsd3b7, H2ac18, Lrg1, Arg1, Akr7a5, Ndufa10, Mup20, Tnni2, H2ac20, C2, Gldc, Ahcy
